Organism: Homo sapiens
Source: Enrichr library RNAseq Automatic GEO Signatures Human
Set type: genes differentially expressed between conditions of a GEO RNA-seq study

Up-regulated or higher (249):
CDCA8, NXPH4, AATF, XRN2, TGS1, LOXL2, TK1, PLAU, MAPRE1, TEDC2, PLK1, AL589743.1, NSUN2, DEPDC1B, POLD1, RPS3AP23, PANX1, FZD6, TUBB3, CAD, SERPINH1, YWHAG, NUP62, NUTF2, PLA2G7,
FANCI, LRFN4, FANCB, CSE1L, NOP56, CENPO, DTL, ADAM17, PTDSS1, CCNE1, RECQL4, GPRIN1, UBE2Z, DUXAP8, SERPINE1, STC2, COLGALT1, BRCA1, FGD6, MTHFD1L, SLC39A6, NRIP3, COL8A1, HOMER3, RP5-1059H15.1,
KIF18B, ZNF281, WDHD1, FADS1, SPP1, LIMK1, FSCN1, STRIP2, TEAD4, RANBP1, RAD51, RAD21, CDC25B, UBE2C, MTERF3, DNMT3B, CIP2A, AKAP8P1, SLAMF9, PTK7, ITGA6, ELF4, WDR53, GNGT1, CDH3,
HOXC11, RP11-758M4.3, ATP2C1, HOXD10, RFC2, XPOT, PRKDC, BIRC5, SMPD4, FBN2, FOXM1, MCM10, PRC1, WDR62, COL12A1, ABL2, SPINK6, NCAPD2, DLX2, CDC6, CLEC5A, MYO5A, YEATS2, BOP1, HAT1,
PTGFRN, NEMP1, TRIO, KIF22, KIF2C, HOXC9, DNA2, RFWD3, GJA1, ENAH, TROAP, ATAD2, ZWILCH, LAMA3, CDCA3, HOXC8, CLSPN, SLC44A5, CDCA5, CTPS1, CD276, NCAPH, HOXC6, PSMD14, MMP12,
DLX1, RP11-29H23.5, MCM7, CTHRC1, TAF2, MORC2, ITGAV, E2F1, SLC16A1, COL4A1, PCNA, KRT17, ATP13A3, CENPL, FEN1, QRSL1P1, MCM2, DMP1, CDK4, PKMYT1, MAZ, ECE2, DSPP, NETO2, PRKAB2,
ATP6V1C1, TMEM158, FAM89A, MMP11, GRIN2D, KIF4A, IL11, MMP3, ORC6, SPAG5, KNSTRN, RNPS1, PSMD3, HOXC13, HIF1A, DNMT1, ORC1, SLC44A1, SLC5A3, COL7A1, WNT2, UHRF1, USB1, RAD51AP1, LAPTM4B,
HSD17B6, EME1, MCM4, MCM8, CCDC86, KPNA2, CCNF, KIF26B, SAE1, KIF14, CENPN, TMEM132A, ZIC5, SHCBP1, R3HDM1, ECT2, PARN, MYO1B, GINS1, MSANTD3, LRRC58, MMP1, MYBL2, DUXAP9, FBXO45,
CDK2, PSMD2, AUNIP, SLC3A2, DSN1, COL27A1, TOPBP1, STIL, KNTC1, LRP12, TIMELESS, CRKL, MFHAS1, UCN2, HOXB7, TTYH3, RAD54L, AURKA, ESM1, ASAP1, MYO10, NDE1, TRMT6, CORO1C, RAE1,
SPINDOC, SLC9A3P2, PRR11, KIF23, FBXO5, MGME1, GTSE1, LUM, MRGBP, COL4A2, TPX2, EXO1, CKS1B, CHEK1, XCL1, COL5A2, SNRPB, PLXNA1, LAMC2, FAM91A1, MB21D2, PSMD11, IGF2R, MFAP2

Down-regulated or lower (250):
ABCA10, ABCA6, ABCA8, ABCA9, AC094019.4, ACACB, ACOX2, ACOX3, ADCYAP1R1, ADGRB3, ADGRF1, ADH1B, AGFG2, ALDH6A1, AMY2B, ANGPTL1, ANKS1B, APOD, AQP4, AQP5, AR, ARB2A, ASB14, ATOH8, ATOSA,
ATP6V0A4, B3GNT6, BCAS1, BCL2L15, BHMT2, BMP3, BTC, BTD, C1QTNF7, C6, C7, C9orf152, CAB39L, CADM2, CAPN5, CCDC60, CCL14, CFD, CGNL1, CHPT1, CHRDL1, CHST9, CIRBP, CLEC3B, CLINT1,
CLU, CNTFR, CNTN4, COL25A1, CPEB3, CRACDL, CRISP2, CRISP3, CRYL1, CRYM, CUBN, CXCL12, CYP2J2, CYP4B1, CYP4F12, CYP4F25P, CYP4V2, CYP4Z2P, DAGLA, DLG2, DNAJC17, DOP1B, ECHDC2, EDN3, EIF4E3,
EIF4EBP3, EMCN, ENTREP1, EPB41L4A, EZH1, F10, FAIM2, FAM107A, FAM149A, FAM3B, FAM3D, FAXDC2, FBXL17, FGF10, FMO2, FUT6, FXYD1, FYCO1, GALNT12, GALNT16, GCNT3, GFRA1, GGTA1P, GMDS, GNA14,
GNE, GORASP1, GPD1L, GREM2, GRIK3, GSTK1, HLF, HMGCLL1, ICA1, IGIP, IGSF10, IRAG2, ITM2A, KANK3, KAT2B, KCTD6, KLF15, KLHDC1, KLHDC7A, LDHD, LEPR, LIFR, LOC100421166, LRRN4CL, MAB21L1,
MAMDC2, MAML3, MAN1C1, MANSC1, MEIS1, MEOX2, MGLL, MINDY1, MKRN2OS, MMEL1, MMRN1, MPZ, MSRA, MTERF4, MUC1, MUC20, MYOC, MYRIP, NDNF, NDRG2, NFIA, NFIX, NR3C2, NRG2, NRTN,
NTN4, NTRK3, NUCB2, OR7E14P, PAIP2B, PAX9, PCDH1, PDCD4, PGM5, PHYHIP, PKHD1L1, PLAC9, PLCXD3, PLEKHA6, PLEKHA7, PLP1, PLPP3, PRICKLE4, PRR15L, PRRT3, RARB, RBM47, RBM5, RBPMS, RBSN,
RIC3, RNASE4, RNF125, RORC, RP1-4G17.5, RP11-10G12.2, RP11-184J23.2, RP11-334L9.1, RP11-546M4.1, RP5-1052I5.2, RRAGD, RSPO1, SCARA5, SCIN, SCN7A, SECISBP2L, SELENBP1, SETP21, SH3BGRL2, SHISA3, SIDT1, SLC10A1, SLC10A5, SLC15A2, SLC1A1,
SLC25A21, SLC27A6, SLC35C1, SLC37A1, SLC44A3, SLC5A9, SORBS2, SORCS1, SP5, SPATA6, SRD5A2, SSTR1, ST3GAL4, ST6GALNAC1, STK39, SUCLG2, SYNGR1, SYTL4, TC2N, TJP3, TLE2, TLE5, TLR5, TMCO4, TMEM100,
TMEM132C, TMEM252, TMPRSS2, TMT1A, TNFRSF11A, TNXB, TPCN1, TRAK1, TRMT9B, TSPAN6, TTC21A, TTLL3, UBL3, VIT, VSIG2, XPC, ZC3H6, ZMAT1, ZNF536, ZNF540, ZNF626, ZNF677, ZNF844, ZNF862, ZSCAN18

Gene list: 57 Laryngeal Paired Adjacent GSE127165 1
Study: GSE127165
